# dipyridamole-4656

Organism: Homo sapiens
Source: Harmonizome dataset CMAP Signatures of Differentially Expressed Genes for Small Molecules
Set type: small molecule perturbation
Association: gene-small molecule associations by differential expression of gene following small molecule perturbation
Measurement: gene expression by microarray

Increased expression (100):
ZFAND5 ASTN1 CD55 PCDHGB5 SULF1 MST1 DBNDD1 SNCA IL2 RNASE4 DPY19L1 DMBT1 SELL TNFRSF9 ULK4 GPR22 ATP6V0A2 MAP7 PCDH1 PTBP3 AQP3 WSB1 KIF1C GRM8 OAS1
GK PTGES SNTB1 ANKRD7 RNF43 PDE3B ARPIN PVR MMP24 PDE5A CDKL1 SARM1 JRK DCTN1 PBX2 PDE6A SCN2B HEYL LINC00652 PMS2P3 FBRS SIRT5 KRT17 PTPN2 IL11
ZNF34 VCAM1 STRA6 PIK3IP1 MINDY1 PEX3 VWA5A LRP4 CACYBP E2F4 ALDH1L1 RETREG1 TRIM29 HHAT ABCG1 GPR75 PRB4 CLEC4A PHF7 TPM1 MEGF8 TP53I11 CRLF2 BRF1 DUSP1
RPL23AP32 PIN1P1 LYPD3 PDE10A THSD4 HIC2 PDGFRA RUNDC3A MT1M RHCE SLC34A2 STC1 KDM6B SUGP1 PROC HCN2 KHDRBS1 ARHGAP28 ZNF268 TXK ALOX5AP ATP10B SLC3A1 GAS7 RNF122

Decreased expression (97):
MAP3K2 SCARA3 INF2 REM1 KRT34 PLK2 TINAGL1 SMPD2 H2AC15 ZNF480 ZFP30 NLGN1 FUZ SCN1B HERC3 SPIDR CLDN1 ANKRD40 MDFI HOXC13 NTF3 LOC202181 CIDEB UGT8 OPA3
KLF7 PCDH12 CHRDL1 LOC157562 ZNF442 SKA1 BEX1 EML4 GPR27 PRR15L TPRA1 SPATA1 PLEKHF1 TBL1XR1 C1RL ABCG2 FRMPD1 SCML2 IL32 CRYBA2 SREK1IP1 TNFSF9 RUSC2 ATP1A3 ELP6
KLF13 A4GALT KRT4 TCTN2 SLC5A2 ZNF787 DAPP1 FAM53B INHBB C1orf105 ROM1 SCUBE3 KLHL25 KLHL28 PID1 MFGE8 H2BC15 SLC9A2 H2BC17 ZNF528 IFT140 DDX54 GTF3C5 RELB GLS2
NACA2 TMEM156 HMOX1 EGR2 HOXA1 ABHD17B CFAP45 SPTBN2 DNAL4 ATF7IP2 PADI1 PMCHL1 ZNF428 EN1 PDK4 RIBC2 GPRASP3 SEMA3A MCMBP TRAPPC14 NOTCH1 RIGI
